# 14d SLP

Organism: Rattus norvegicus
Source: Enrichr library TG GATES 2020
Set type: genes differentially expressed in rat or human cells and tissues after a compound
Resource: https://toxico.nibiohn.go.jp/english/

Genes (17):
Ltbp1, Cldn10, Pla2g12a, Cpa2, Cidea, Ncald, Slfn3, Sh3bgrl, RT1-T24-4, Ube2o, Rab30, Tnfrsf11a, Lcn2, Epha3, RT1-Ba, LOC102555635, Sybu
